LPAR2
Homo sapiens, Harmonizome dataset CM4AI KOLF21J CRISPRi Gene Perturbation Atlas

lysophosphatidic acid receptor 2. This gene encodes a member of family I of the G protein-coupled receptors, as well as the EDG family of proteins. This protein functions as a lysophosphatidic acid (LPA) receptor and contributes to Ca2+ mobilization, a critical cellular response to LPA in cells, through association with Gi and Gq proteins. An alternative splice variant has been described but its full length sequence has not been determined. [provided by RefSeq, Jul 2008] (NCBI Entrez Gene Database, 9170)

Set type: gene perturbation
Association: gene-gene perturbation associations by differential expression of gene A following perturbation of gene B
Measurement: gene expression by RNA-seq

Increased expression (233):
GJA3, TNNT3, RUNDC3B, AZGP1, SIRPB2, IL5RA, UMOD, MUC5B, FETUB, ASB17, HLA-DPB1, NOXO1, ADIPOQ, ZNF780A, AGTR1, INHBB, DNAJC5G, ZNF503, CTRL, SDR9C7, KLRK1, BSND, TXNDC8, ADH1C, MYOM3,
MYO1A, MRC1, CLEC14A, CYP27B1, KLLN, MYL7, NMUR1, RTP3, FAM9B, SLC10A6, HLA-DRB1, OXT, TRIM73, TCAF2, TRAT1, GADL1, HCST, OR2AJ1, CPB2, TTLL8, ADAT3, MUC20, VEGFB, SLC22A11, CIMIP2B,
IRAG2, SLC7A13, ERVW-1, CES4A, TRPC7, DNAAF1, PDC, UGT1A10, MYPN, GRAP, NECTIN4, PNMA8B, SPATA31F3, DNAAF19, C8orf90, CFAP299, CBY2, GARIN1A, CLXN, CBLIF, EOLA1, MYOCOS, SPATA22, ABCA8, AWAT1,
ANXA10, THPO, TRIM63, CLDN5, PCDHB14, PTTG2, NKX3-2, HHEX, CD300E, ARHGEF38, TBX3, MSGN1, ACE2, WNT9B, LRRC72, PCK1, NR0B1, SPDYC, CREB3L3, ZNF257, TBX5, TBX21, FNDC1, TOPAZ1, CPA5,
BATF2, CBX8, CARD9, SLC7A4, CCL17, COL22A1, KISS1, APOL4, APOL1, SYTL4, LY6G5C, TIPE2, PRSS57, KCNF1, GAL3ST2, CCL27, NIM1K, SOWAHD, LCNL1, PCDHGB2, SSUH2, DCAF12L2, SPANXC, CYBB, DUOX2,
HSPB9, FOSB, IL12A, ANKRD55, GPNMB, TMPRSS12, GGN, IL25, GBX2, ASCL2, PDIA2, LRRN4, LKAAEAR1, SMPD3, SLC17A6, ZNF831, SGSM3, NLRP14, TPH1, BTBD16, NYX, LEP, SIGLEC11, GPR62, SLC38A8,
CD27, CD28, CLEC1B, PPP1R3G, PF4V1, SHBG, SERPINB5, TCN1, MMP12, TFAP2E, LDHAL6A, PFKFB1, MKS1, ARHGAP19, MAGEA4, EXD1, CCDC71L, SF3A2, CCT8, DERL2, MMP24, CSNK2B, DISP3, IGFBP2, PSMD13,
TOMM7, NIPA2, ZNF571, COLEC11, C5orf24, KMO, SPX, HNRNPD, MRGBP, ATG101, ANAPC11, FAT1, BAX, FAU, ESYT1, HINFP, NXT1, UQCC2, PRDX2, TRIM35, ZNF581, AGL, SYTL5, MESP1, THEM6,
EPN1, AAAS, SLC35D4, GPC4, CRYBG2, COG6, UCP2, ZFP14, ZNF485, DOLK, HSBP1, TUFM, KPNA2, DOCK7, YWHAH, PSMC1, TMEM80, VAV3, TAF1D, ERF, WEE1, ZNHIT1, WBP2NL, CFAP144, AQP4,
APOBEC3G, SLC25A39, CXCL1, HSBP1L1, PADI3, EXOSC1, METRN, XPO1

Decreased expression (121):
NUTM2G, ENPP3, CDC20B, FAM186B, GATAD2A, ETNPPL, ATOH8, KLF5, SLC52A1, CYS1, ELF4, SP6, ABCA13, GH2, CYP2C19, CD8A, CPED1, LHX6, ACTA1, MS4A6E, PRRT1, CCHCR1, ENTPD2, ADAMTSL3, IRF4,
CSDC2, RGL1, ANKRD24, SLC16A11, CFAP119, SORBS3, CCDC163, DUSP9, TCTA, INPP4B, RASGRP1, NT5E, GTSF1, PCDHA11, CD96, VSTM1, ALS2CL, CRYGS, GABBR2, SH3RF2, RELT, ARC, SLC8A3, CD37, CPNE5,
TRMT10B, SUCLA2, SCAMP5, RAB40B, RNF19B, UQCRHL, PBX2, COL5A3, SECISBP2L, KIF5A, CPZ, MIIP, POLQ, JMJD1C, UBFD1, GPR87, CAPN3, EAF1, TRIO, RBM7, MADD, GDPD1, C5orf58, RCC1L, SCN1A,
TULP1, USP9X, SLC4A10, NEDD4L, SEC11C, ZFTRAF1, TMEM18, BMERB1, TIGD4, MIGA1, P4HTM, MSI2, ASCC3, SCIMP, MICALL2, TCL1B, FRMD5, GLUD1, DCST2, INPP5J, NAALADL1, CHMP1B, RUNX1, PPIC, WDR6,
GASK1A, WWC1, FBXO27, TEX22, ZHX2, PLXNC1, RBM19, CAB39, DENND2C, BID, SSRP1, ACOXL, DNAJB1, PBX1, RNF122, MCM3, NAGS, TAF4, ILDR1, PLPP7, SPRYD4
